Set: AB-09-NX37_10uM
Species: Homo sapiens
Database: Harmonizome dataset NIBR DRUG-seq U2OS MoA Box Gene Expression Profiles
Description: Dose=10uM, 6-{4-[(2-methoxyethoxy)methyl]phenyl}-5-methyl-3-phenyl-4H,5H-[1,2]oxazolo[4,5-c]pyridin-4-one, Nuclear Receptor Subfamily 4 Group A Member 2 (NR4A2, NURR1) Agonists targeting NR4A2 (Novartis, 9908426)
Link: https://pubchem.ncbi.nlm.nih.gov/compound/9908426
Set type: drug perturbation
Association: gene-drug perturbation associations by differential expression of gene following drug perturbation
Measurement: gene expression by RNA-seq

Increased expression (123):
TMSB10 RPS5 GAPDH RPL18 EIF4EBP1 RPL18A RPL8 RPS15 RPL36 RPL28 MRPL13 UBA52 RPL35 S100A9 RPS18 TMEM258 RPS19 DDIT4 C12orf57 PHPT1 RPL37 COX6B1 RPS3 FAU DAD1
APRT RPL13A RPS15A ELOB TPI1 RPS16 RPS10 C19orf33 LOC112694756 RPLP2 MZT2A NDUFA11 RPLP1 RPS17 FTL PGK1 RPS11 RPL29 COX7C PSMG3 PPDPF RPL27A RPS9 MZT2B DDTL
GUK1 UQCR11 WDR54 SELENOW RPL15 SERF2 LDHA CST3 SSR4 GSTP1 METRN RPS29 RPL23 SNRPD2 LY6E ATF4 PFDN5 RPL19 RNF181 UQCC2 RACK1 RPS21 RPS13 PRDX5 MT1E
MRPL40 TMEM141 EEF1D NDUFB11 BLOC1S1 RPL38 NAA38 FES CRYAB COX4I1 RPL31 RPL7 UBL5 RPS24 CHLSN ATP5MF TMEM219 ASL BLVRB POLR2I GADD45GIP1 MIEN1 UQCRQ UQCR10 RPL41
RPS27A RPS27 NDUFB7 CISD3 RSL24D1 MRPL52 ZNRD2 RPS8 SLC2A4RG PFN1 CENPX LSM7 NME1 NUBP2 RPL37A RPS26 NME1-NME2 RPS23 RPS7 YIF1B RPS12 SLC6A8 TMEM256

Decreased expression (12):
- COTL1 (coactosin like F-actin binding protein 1)
- CEP170B (centrosomal protein 170B)
- SF3B4 (splicing factor 3b subunit 4)
- USP22 (ubiquitin specific peptidase 22)
- DNAJC5 (DnaJ heat shock protein family (Hsp40) member C5)
- TBC1D4 (TBC1 domain family member 4)
- TRPC4AP (transient receptor potential cation channel subfamily C member 4 associated protein)
- MRPS2 (mitochondrial ribosomal protein S2)
- TGM2 (transglutaminase 2)
- VCP (valosin containing protein)
- ALDH9A1 (aldehyde dehydrogenase 9 family member A1)
- ABCF2 (ATP binding cassette subfamily F member 2)
